Organism: Homo sapiens
Source: CM4AI KOLF21J CRISPRi Gene Perturbation Atlas, Harmonizome

Up-regulated genes (360):
ASIC3, PKD2L1, PM20D2, SELPLG, GAPDHS, OLAH, DAW1, CCDC178, CATSPERQ, INAFM1, GFY, MRC1, MASP2, APOB, ORC3, P2RY6, AKAP19, ANGPTL3, IL23R, ART1, CRACDL, PGAM5, POLD3, PLXND1, LRIT3,
GREM1, CHRNA6, NANP, ATOH1, BRINP2, ARHGEF38, TBX15, PNLDC1, VWA3B, PROM1, KIAA0319L, ITIH4, SBK2, INCA1, BEST2, NOX3, LY96, PPP2R3A, BCL11A, MYH15, ABR, MALT1, TTLL2, DYTN, GFM1,
SPON2, C17orf114, GAB3, CARMIL3, KLF2, CR2, PERP, TAPBPL, WAS, SHC2, GINS3, DCK, LRRIQ4, DRP2, DNAAF19, VSIG10L2, UNC13C, MIA, SHQ1, CCDC17, KIAA1614, HEXA, KCNJ2, S100A16, STXBP5L,
ABHD4, TIPE3, ALDH1A1, C1R, TGM6, NPSR1, IGFL3, ETV4, C1QTNF1, OPN1SW, MAP3K20, TMEM255A, DDX53, PARP15, HSD17B2, CYP4Z1, TRMU, RGS22, NRIP2, HCN4, KRT17, C5orf24, PIGZ, SLC26A7, CNBD2,
TPPP3, GPX2, H2BC11, EBF2, SMG8, NECTIN4, ST6GALNAC1, MDFIC2, DDX4, E2F4, TMEM229B, KRABD3, UGT1A8, NTF3, MAN2A2, GPR34, COL12A1, MS4A13, SYT5, GJB5, GJA5, ZXDB, SASH1, AMBP, MMP3,
ACVR1, SLC46A1, AFAP1L1, SEMG1, OAZ2, GRIN3A, RGPD3, TRIM29, ASCC3, LGR6, MZB1, FGF16, PTGDR, PTPRE, CSGALNACT1, MMP21, ARHGAP40, NCR3LG1, RGS8, KRTAP13-4, GPR179, SHBG, RBM22, BHLHA15, PROP1,
CSRNP2, LRRC32, CIT, SOWAHD, OR5B12, IGFL4, ACTA2, PLET1, AQP1, PAX7, NACA2, ADRB1, KCNH3, EPHA6, POTEI, COL8A1, USP11, ASB2, OLFML1, RRH, EEA1, LY6G6D, DGAT2L6, TAS2R46, PHYH,
BBS5, MESP1, ANP32B, DNAI7, FBXO7, ADAM21, PPM1D, SLC25A20, PLAC1, CLASP2, RIIAD1, SFXN3, ZNF383, SOX5, CCDC194, PRRT4, STRC, AMELX, PRADC1, SPDEF, SCNN1D, MEIG1, NIPSNAP3B, TECPR1, LDHAL6A,
SETX, OPRM1, GABBR1, ALDH1L1, RNASE4, SLC5A7, MYO7A, CBLN4, RIMBP2, PDF, SVOP, FOXP2, API5, FZD1, DDB1, OR52H1, FLVCR1, GPAT3, CCDC163, TMEM184C, CCR6, VWA3A, LY6K, PCDH12, APBB3,
ERAS, GPKOW, ZFHX4, GPR62, PCDHAC2, SH3BGRL, PON3, TTLL9, F2RL2, BUB3, ASB14, CLCN2, ACKR1, FAM135B, CFAP58, TAF2, ANKRD20A1, PEAR1, AHNAK2, TFAP2A, COQ6, FBXL12, IFNAR1, INSC, MYL7,
SLC5A1, CFAP299, CBLIF, GCNT3, SLC12A1, ZSCAN1, CA7, ZNF324B, BTBD18, RGCC, ECE2, PRM1, PNLIPRP1, ANKS4B, KANK4, ZNF835, RBM44, IFNAR2, OR2A7, OTUD6A, CHRDL2, SIGLEC10, GSTM2, SST, FRYL,
CYP2C8, CERCAM, BMP8A, TGM7, KLF5, UPK3B, CLHC1, BAX, CELA3A, FAABTP, CHCT1, HILPDA, TMOD1, CCDC170, FGL2, GNGT2, C4BPA, GATA4, MATN4, CFI, NLRP1, PDGFRA, ADIRF, ARHGEF33, SMC4,
SLCO2B1, NPM2, CTTNBP2NL, EGR1, NEFL, SCTR, PRSS55, GABRG1, CHST5, TMEM86B, DBR1, MXRA5, SYPL2, CCN6, DNAH2, HECTD3, RNF222, PROB1, KIAA0586, ZNF98, GPR149, SLC5A11, PRPH2, DYRK4, TNFSF4,
MRO, AJM1, HGFAC, ARRDC4, KLB, ISL2, CNDP1, RIN1, EMILIN2, ABCD1, SMLR1, GHR, TRPV3, OSBPL3, TRIM32, PCDHGA12, MAP3K7CL, KDM5C, PAX3, CTF1, PRR15L, APOOL, TEKT3, SLA2, TMEM88,
CPHXL2, NDST4, TBX3, LOC124906010, DENND2A, MYL10, PURA, MAP3K19, PHACTR3, SMIM34

Silenced gene: MED14
